Organism: Homo sapiens
Source: Harmonizome dataset CMAP Signatures of Differentially Expressed Genes for Small Molecules
Set type: small molecule perturbation
Association: gene-small molecule associations by differential expression of gene following small molecule perturbation
Measurement: gene expression by microarray

Increased expression (97):
- DHODH (dihydroorotate dehydrogenase (quinone))
- SLC22A1 (solute carrier family 22 member 1)
- SH2D3A (SH2 domain containing 3A)
- LRRC1 (leucine rich repeat containing 1)
- CDY1 (chromodomain Y-linked 1)
- RBMS2 (RNA binding motif single stranded interacting protein 2)
- LRP1 (LDL receptor related protein 1)
- PRO2964
- SLC9A3 (solute carrier family 9 member A3)
- A4GALT (alpha 1,4-galactosyltransferase (P1PK blood group))
- PTCRA (pre T cell antigen receptor alpha)
- TCF7 (transcription factor 7)
- N4BP2L1 (NEDD4 binding protein 2 like 1)
- CCDC7 (coiled-coil domain containing 7)
- UPF3A (UPF3A regulator of nonsense mediated mRNA decay)
- SCN4A (sodium voltage-gated channel alpha subunit 4)
- ACVR1B (activin A receptor type 1B)
- TMEM63A (transmembrane protein 63A)
- SYNE1 (spectrin repeat containing nuclear envelope protein 1)
- SAP30 (Sin3A associated protein 30)
- PDGFB (platelet derived growth factor subunit B)
- RASSF1 (Ras association domain family member 1)
- SLC22A7 (solute carrier family 22 member 7)
- DNAH17 (dynein axonemal heavy chain 17)
- MAST4 (microtubule associated serine/threonine kinase family member 4)
- TTLL5 (tubulin tyrosine ligase like 5)
- ZBTB43 (zinc finger and BTB domain containing 43)
- TMCC1 (transmembrane and coiled-coil domain family 1)
- HOXC11 (homeobox C11)
- SOX5 (SRY-box transcription factor 5)
- CYP3A5 (cytochrome P450 family 3 subfamily A member 5)
- RALGPS1 (Ral GEF with PH domain and SH3 binding motif 1)
- MUSK (muscle associated receptor tyrosine kinase)
- RPL7 (ribosomal protein L7)
- LEFTY2 (left-right determination factor 2)
- LINC00597 (long independently transcribed non-coding RNA 597)
- ATP11A (ATPase phospholipid transporting 11A)
- URB1 (URB1 ribosome biogenesis factor)
- PAK4 (p21 (RAC1) activated kinase 4)
- XYLT2 (xylosyltransferase 2)
- TFAP2B (transcription factor AP-2 beta)
- NAB2 (NGFI-A binding protein 2)
- ERAP1 (endoplasmic reticulum aminopeptidase 1)
- LILRB3 (leukocyte immunoglobulin like receptor B3)
- VSNL1 (visinin like 1)
- TRAF3IP3 (TRAF3 interacting protein 3)
- TRMT9B (tRNA methyltransferase 9B (putative))
- PROC (protein C, inactivator of coagulation factors Va and VIIIa)
- SORBS1 (sorbin and SH3 domain containing 1)
- OAS1 (2'-5'-oligoadenylate synthetase 1)
- SPHK2 (sphingosine kinase 2)
- SARS2 (seryl-tRNA synthetase 2, mitochondrial)
- CSF2RA (colony stimulating factor 2 receptor subunit alpha)
- HS6ST1 (heparan sulfate 6-O-sulfotransferase 1)
- NFKBIB (NFKB inhibitor beta)
- AFF1 (ALF transcription elongation factor 1)
- CREB5 (cAMP responsive element binding protein 5)
- GYG2 (glycogenin 2)
- GLI2 (GLI family zinc finger 2)
- TGFB1 (transforming growth factor beta 1)
- CCNJL (cyclin J like)
- SBNO1 (strawberry notch homolog 1)
- ADCY1 (adenylate cyclase 1)
- MRC2 (mannose receptor C-type 2)
- MAPRE3 (microtubule associated protein RP/EB family member 3)
- EFNB1 (ephrin B1)
- PSD4 (pleckstrin and Sec7 domain containing 4)
- SLC2A11 (solute carrier family 2 member 11)
- SPRR1A (small proline rich protein 1A)
- ZER1 (zyg-11 related cell cycle regulator)
- P2RY6 (pyrimidinergic receptor P2Y6)
- DDX11 (DEAD/H-box helicase 11)
- AGAP2 (ArfGAP with GTPase domain, ankyrin repeat and PH domain 2)
- HPR (haptoglobin-related protein)
- DST (dystonin)
- C1orf54 (chromosome 1 open reading frame 54)
- TRPC3 (transient receptor potential cation channel subfamily C member 3)
- IGLV3-19 (immunoglobulin lambda variable 3-19)
- MAPK8 (mitogen-activated protein kinase 8)
- CCZ1 (CCZ1 vacuolar protein trafficking and biogenesis associated)
- MCF2L (MCF.2 cell line derived transforming sequence like)
- TRAF2 (TNF receptor associated factor 2)
- LATS1 (large tumor suppressor kinase 1)
- FOXN3 (forkhead box N3)
- PPP4R4 (protein phosphatase 4 regulatory subunit 4)
- C1S (complement C1s)
- STRN (striatin)
- CACNG2 (calcium voltage-gated channel auxiliary subunit gamma 2)
- IMPG2 (interphotoreceptor matrix proteoglycan 2)
- MIIP (migration and invasion inhibitory protein)
- CRH (corticotropin releasing hormone)
- SOX21 (SRY-box transcription factor 21)
- ELOVL5 (ELOVL fatty acid elongase 5)
- ALPK1 (alpha kinase 1)
- LRRC75B (leucine rich repeat containing 75B)
- GRAMD1C (GRAM domain containing 1C)
- PTPRF (protein tyrosine phosphatase receptor type F)

Decreased expression (99):
ACAD10, ACADSB, ADGRG2, AFAP1, AKTIP, ALG12, ANKFY1, APOLD1, ARHGEF16, BAK1, BICRA, BTF3P12, C1orf35, CAPN15, CARD8, CDK6, CENPO, CLDN15, CNNM4, CYP7B1, DEF6, DHX35, DLL3, EDIL3, EN2,
ERF, EYA4, FAM186A, FBXL15, FBXL7, FRS2, GDAP1, GMEB1, GNA13, GPRIN2, GTF3C5, H1-4, HMOX1, IFNAR1, IL22, IL24, INF2, KCNJ2, KCNN1, KIAA1549L, KLHL28, KLK6, KMT5A, KRT86, LDAF1,
LGALS3BP, LOC390998, LRP3, MAGEF1, MAP1S, ME3, MFHAS1, MICALL2, MTHFSD, NDP, NLK, NPM3, OSBP2, PARM1, PARP3, PLEKHA6, POMT2, PPL, PRR14L, PTK6, QSER1, RAC3, RAD51B, RBMS3, RNF170,
RPL23AP32, S100A3, SAYSD1, SCIN, SCML2, SH3BGR, SLC35C1, SLC39A1, SLN, STEEP1, TBC1D17, TINAGL1, TRIM25, TSPAN1, USP5, WNT10B, YPEL1, ZFP30, ZNF225, ZNF280D, ZNF33B, ZNF408, ZNF702P, ZNF74

Set: todralazine-5087
